Organism: Homo sapiens
Source: Harmonizome dataset CM4AI KOLF21J CRISPRi Gene Perturbation Atlas
Set type: gene perturbation
Association: gene-gene perturbation associations by differential expression of gene A following perturbation of gene B
Measurement: gene expression by RNA-seq

Increased expression (220):
CTRC, LRRC52, DAPP1, ASB10, TNFSF18, GYPB, NUGGC, MYOM3, ALPK2, GSTM5, CXorf65, CRISP1, SPAM1, HCRTR1, CRB1, TM4SF1, SSTR1, GLYAT, DDN, TBX18, SLC39A2, THRSP, HLA-DRB5, B3GNT8, BFSP2,
TRPC5OS, AVP, BMP3, HMX1, C2orf78, PTK6, TBATA, HBB, LY6G6F, GUCY2D, PGAM4, SMIM5, RLN3, PNOC, NPIPA3, OR5V1, MYL4, NPAP1, ACKR5, TBXT, FAM237B, STING1, LRTM3, CES4A, DDC,
HBG2, GPR33, ELOA2, SOFU1, FREY1, SPMIP11, PNMA6F, TBC1D3I, LINC02268, CFAP97D2, H4C14, EZHIP, CFAP206, GATA6, SYT15, THPO, MAGEB1, PRB4, LBHD1, SLC22A11, SLC22A10, HLX, FAM187B, GZMM, PGC,
SLC9A3, GPR83, ARHGAP15, NR0B1, GSC, CCR8, SLC12A3, PRR18, CREB3L3, ASB15, MAS1, DRD2, SCNN1B, BTNL3, MUCL1, MR1, AKR1B15, KCNK4, GPR68, ENDOU, PCDHGB1, PLCD4, PDHA2, KIF4B, TMPPE,
C11orf97, AQP7, DDX25, MAB21L2, PSKH2, PAGE4, C2CD4A, P2RY13, GLT1D1, CCL19, SCML4, GLOD5, IL1B, CXCR6, CRYBB2, CER1, DBX1, SUN3, EPO, SLC10A4, C22orf31, NPC1L1, IL10RA, ABLIM3, SYTL4,
DMRTC1, NEUROD1, OPALIN, MMP12, CEACAM21, FAIM2, LRRN4, LOC105378220, RXRG, DLX3, FAM9C, PATE2, OR13G1, EIF4E1B, NR4A3, IGIP, OR52N5, RAB33A, PCDH19, DMAC2, SLC6A6, FAAP100, PGRMC1, MYL12B, FXYD6,
PTBP2, KCNH7, THOC2, BHMT, NDE1, CRACD, PRUNE1, GLI2, PKM, PIK3R6, ARSF, TMCO1, PLAAT4, RABGAP1L, PPP1R10, ROM1, OR13A1, LECT2, FYN, SAXO2, MYO6, QTRT2, PDSS2, ABCB10, TCHP,
ZFYVE27, PELP1, SDHAF4, RAP1GAP2, SND1, CPLX1, ALX4, RAMACL, MARCHF10, OR2A7, CFAP74, NELFCD, BYSL, LOC728743, SLC12A4, MAPK8, ABHD5, RAB23, TRIL, HSPA4, TAF1B, SMCHD1, STK17B, GGH, ENPP5,
CALY, B3GNT2, CHN1, ADAMTS1, PHOSPHO2, PRMT3, SNRNP48, IRGM, ARHGAP29, DAAM1, ZNF362, ZNF888, PYCR3, ABHD18, PRPF40A, TBC1D10A, MTMR11, TCEAL9, PRELID3A, PIGH

Decreased expression (114):
- OAF (out at first homolog)
- SNX31 (sorting nexin 31)
- LRRC51 (leucine rich repeat containing 51)
- PTX3 (pentraxin 3)
- SGSH (N-sulfoglucosamine sulfohydrolase)
- HES4 (hes family bHLH transcription factor 4)
- PABPC1L2B (poly(A) binding protein cytoplasmic 1 like 2B)
- ALX3 (ALX homeobox 3)
- ARHGAP12 (Rho GTPase activating protein 12)
- NHLRC1 (NHL repeat containing E3 ubiquitin protein ligase 1)
- TBC1D26 (TBC1 domain family member 26)
- SAMD11 (sterile alpha motif domain containing 11)
- LOX (lysyl oxidase)
- SLA2 (Src like adaptor 2)
- FCMR (Fc mu receptor)
- SLC5A9 (solute carrier family 5 member 9)
- SFTPD (surfactant protein D)
- BSX (brain specific homeobox)
- AKR1C2 (aldo-keto reductase family 1 member C2)
- ZNF404 (zinc finger protein 404)
- GMNC (geminin coiled-coil domain containing)
- SERPINA10 (serpin family A member 10)
- THSD1 (thrombospondin type 1 domain containing 1)
- NWD2 (NACHT and WD repeat domain containing 2)
- AHSG (alpha 2-HS glycoprotein)
- TRPV3 (transient receptor potential cation channel subfamily V member 3)
- BRDT (bromodomain testis associated)
- SLC11A1 (solute carrier family 11 member 1)
- OLFML1 (olfactomedin like 1)
- PHF24 (PHD finger protein 24)
- IL1A (interleukin 1 alpha)
- LYG2 (lysozyme g2)
- CALR3 (calreticulin 3)
- DNAI7 (dynein axonemal intermediate chain 7)
- TBC1D3L (TBC1 domain family member 3L)
- NT5C1B (5'-nucleotidase, cytosolic IB)
- PRTN3 (proteinase 3)
- ERVV-2 (endogenous retrovirus group V member 2, envelope)
- NME9 (NME/NM23 family member 9)
- HMGB1 (high mobility group box 1)
- TLCD3B (TLC domain containing 3B)
- ALX1 (ALX homeobox 1)
- CARD14 (caspase recruitment domain family member 14)
- TFF3 (trefoil factor 3)
- OR2H2 (olfactory receptor family 2 subfamily H member 2)
- IQCK (IQ motif containing K)
- IL13RA1 (interleukin 13 receptor subunit alpha 1)
- WDR88 (WD repeat domain 88)
- ALDH5A1 (aldehyde dehydrogenase 5 family member A1)
- TCTN2 (tectonic family member 2)
- SPTLC2 (serine palmitoyltransferase long chain base subunit 2)
- ABHD17B (abhydrolase domain containing 17B, depalmitoylase)
- GGNBP2 (gametogenetin binding protein 2)
- STUM (stum, mechanosensory transduction mediator homolog)
- LARGE1 (LARGE xylosyl- and glucuronyltransferase 1)
- FGF22 (fibroblast growth factor 22)
- NLRP1 (NLR family pyrin domain containing 1)
- DUSP14 (dual specificity phosphatase 14)
- PCDHA10 (protocadherin alpha 10)
- ADM5 (adrenomedullin 5 (putative))
- OR2A12 (olfactory receptor family 2 subfamily A member 12)
- ABHD15 (abhydrolase domain containing 15)
- ATP2A3 (ATPase sarcoplasmic/endoplasmic reticulum Ca2+ transporting 3)
- MMD (monocyte to macrophage differentiation associated)
- ZNF33A (zinc finger protein 33A)
- CTC1 (CST telomere replication complex component 1)
- ZNF345 (zinc finger protein 345)
- JPH3 (junctophilin 3)
- ESF1 (ESF1 nucleolar pre-rRNA processing protein)
- COMMD4 (COMM domain containing 4)
- RBM3 (RNA binding motif protein 3)
- SLC25A39 (solute carrier family 25 member 39)
- TP63 (tumor protein p63)
- KCNN1 (potassium calcium-activated channel subfamily N member 1)
- CYRIB (CYFIP related Rac1 interactor B)
- FAM241B (family with sequence similarity 241 member B)
- SUSD6 (sushi domain containing 6)
- SPATA32 (spermatogenesis associated 32)
- SEMA4D (semaphorin 4D)
- USPL1 (ubiquitin specific peptidase like 1)
- SPIRE1 (spire type actin nucleation factor 1)
- ERCC6 (ERCC excision repair 6, chromatin remodeling factor)
- LASP1NB (LASP1 neighbor)
- QTGAL (queuosine-tRNA galactosyltransferase)
- PTBP3 (polypyrimidine tract binding protein 3)
- COL16A1 (collagen type XVI alpha 1 chain)
- PON3 (paraoxonase 3)
- TAF2 (TATA-box binding protein associated factor 2)
- LY75 (lymphocyte antigen 75)
- HDAC2 (histone deacetylase 2)
- VTI1A (vesicle transport through interaction with t-SNAREs 1A)
- USP11 (ubiquitin specific peptidase 11)
- SENP6 (SUMO specific peptidase 6)
- UBXN2A (UBX domain protein 2A)
- TNNC1 (troponin C1, slow skeletal and cardiac type)
- SULT1C4 (sulfotransferase family 1C member 4)
- TMEM154 (transmembrane protein 154)
- CSPG4 (chondroitin sulfate proteoglycan 4)
- PSMD2 (proteasome 26S subunit ubiquitin receptor, non-ATPase 2)
- PTN (pleiotrophin)
- FAM174B (family with sequence similarity 174 member B)
- SLC41A1 (solute carrier family 41 member 1)
- YTHDC1 (YTH N6-methyladenosine RNA binding protein C1)
- SH3BP5L (SH3 binding domain protein 5 like)
- NAALADL2 (N-acetylated alpha-linked acidic dipeptidase like 2)
- KIAA1549 (KIAA1549)
- DYNC1LI2 (dynein cytoplasmic 1 light intermediate chain 2)
- SNX9 (sorting nexin 9)
- GRIN2C (glutamate ionotropic receptor NMDA type subunit 2C)
- GGACT (gamma-glutamylamine cyclotransferase)
- BRIX1 (biogenesis of ribosomes BRX1)
- PPP1R42 (protein phosphatase 1 regulatory subunit 42)
- HAPLN3 (hyaluronan and proteoglycan link protein 3)
- ZFX (zinc finger protein X-linked)

Gene set: SNX1
sorting nexin 1. This gene encodes a member of the sorting nexin family. Members of this family contain a phox (PX) domain, which is a phosphoinositide binding domain, and are involved in intracellular trafficking. This endosomal protein regulates the cell-surface expression of epidermal growth factor receptor. This protein also has a role in sorting protease-activated receptor-1 from early endosomes to lysosomes. This protein may form oligomeric complexes with family members. This gene results in three transcript variants encoding distinct isoforms. [provided by RefSeq, Jul 2008] (NCBI Entrez Gene Database, 6642)
